Organism: Mus musculus
Source: Enrichr library Microbe Perturbations from GEO
Set type: genes differentially expressed after infection
Resource: http://www.ncbi.nlm.nih.gov/geo/

Up-regulated or higher (538):
Ocstamp, Gmppb, Lilrb4a, Stac2, Cstdc4, Spint1, Lman1, Xaf1, Tnfrsf17, Slc11a1, Crmp1, Ly6c1, Sec61a1, Sel1l, Lrg1, Mlkl, Ifi211, Nuggc, Tmem97, Lrrc59, Mif, Dmbt1, Tmem39a, Creb3l1, Slc33a1,
Impa2, Ifi205, Prkar2a, Ndc1, Mt2, Ifng, Prtn3, Entpd7, Psat1, Ccl8, Pole, Sik1, Hdlbp, Fkbp11, Ighg3, Hyou1, Actg2, Rgs16, Cpa2, Pim1, Slfn1, Ttk, Il1a, Gpr160, Ms4a4a,
Ifi44, Batf2, Snx10, Coxfa4l3, Ptafr, LOC435333, Cptp, Ccl7, Rtp4, Plin2, Ppa1, C5ar1, Amy2a5, Sec24d, Igkv6-23, Pdgfc, Lgals3bp, Smpdl3b, Cst7, Irgm1, Tgtp1, Galns, Hcar2, Spon1, Nfxl1,
Trib1, Gla, Pon3, Igkv4-55, Clec4e, Mybl1, Prlr, Ssr2, Plk1, Lox, Zbp1, Gm12185, Fpr1, Ighv1-72, Hexd, Igkv5-43, Gbp6, Got1, Aicda, Xcl1, Jchain, Bhlhe41, Hip1, Trem3, Timd2,
Shmt1, Racgap1, Trafd1, Igkv6-15, Hk2, Tubb6, Chi3l1, Rcbtb2, Ddah1, Ell2, Cndp2, Lgals9, Slc31a2, Man1b1, Ifit3b, BC030867, Zdhhc2, Fbxw17, Cers6, Pla1a, Ubd, Pfkp, Lcn2, Bcl2l14, Rfc5,
Oas1a, H1f0, Lilrb4b, Cd109, Perp, Rad51, Tnfsf8, Srprb, Gas2l3, Rexo2, Slc66a3, Adamts4, Cd274, Agtrap, Nfil3, Glrx, Sgpp2, Prdx4, Cpb1, Ifit3, Mastl, Dhx58, Zbtb32, Tram2, Lacc1,
Cpa3, Krtcap2, A2m, Eaf2, Gpx3, Il15ra, Il18rap, Tbc1d7, Cfb, Mertk, BC005685, Gzmk, Nek6, Mfsd2a, Reg2, LOC637260, Mcub, Slamf8, Aldh3b1, Il12rb1, Fos, Ctrb1, Lap3, Ms4a3, Lgmn,
Mela, Col8a1, Edem2, Nek2, Mx1, Spic, Fcnb, Sdc3, Oosp1, Asns, Folh1, Melk, Prr11, Prss3b, Tarm1, Cd5l, Usp18, Ms4a7, Fblim1, Cep55, Mmp8, Ssr3, Gpr141, Csf3r, Ms4a6d,
Mmp19, Ticrr, Fut8, Slc31a1, Mmp13, Fcgr3, Igkv6-20, Alg8, Speer3, Ifit1, Alpl, Il21, Adss1, Socs1, Serpina3f, BC023105, Ninj1, Gca, Ckap4, Nudt22, Tgm2, Gm8096, Klrc1, Tapbpl, Clec5a,
Cmss1, Tigit, LOC100504608, Gbp5, Prdm1, Slfn8, Apobec2, Nampt, Slc2a6, Ildr1, Pnliprp1, Entpd1, Cln6, Cited2, Iigp1c, Slc39a7, Rhobtb1, Shmt2, Igsf6, Slfn4, Nxpe5, Timp1, Iigp1b, AI607873, Acod1,
Mzb1, Ica1, Dnajb11, Ccl2, Ccnb1, Phf11a, Sdc1, F13a1, Upp1, Plau, Siglece, Slc7a8, Ccn1, Sec11c, Batf, Ern1, St14, Ttc39c, Mmp3, Ccnjl, Parp12, Gmppa, Klrg1, Tmem214, Igkv9-120,
Nr1h3, Retnlg, Siglec1, Irs2, Cpa1, Trp53inp1, Tktl1, Il1rn, Ifih1, Elane, Slc15a3, Atp10a, Rab32, Tbxas1, Il18bp, Mapre2, Slpi, Txndc5, Pycr1, Chil3, Yars1, Cdca5, Tnfsf10, Dnajb9, Dpagt1,
Igkv8-19, Cela3b, C1qc, Anxa4, Fndc3b, Cip2a, Gbp11, Tcf19, Amy2a4, Alg3, Icos, Nans, Edem1, Il12rb2, Cxcr3, Pik3r6, Cd68, Sostdc1, Fcgr1, Hepacam2, Enpp1, Lrrc25, Tlr13, Vdr, Fam72a,
Ighv1-26, H13, Tirap, Hid1, Oas3, Plk3, Creb3l2, Hk3, Gm4841, Lgals3, Dhdds, Chac1, Ifi213, Cxcl11, Sdf2l1, Tcf7l2, Vcan, Ankrd55, Tmem106a, Clcn7, Fbln2, Cd300lf, Cdca2, Cacna1h, Oasl1,
Atf3, Coro2b, Adap2, Gzmb, Gvin1, Ear2, Wars1, Adgrg7, Gm12250, Pgam2, Igkv4-91, Cdc20, Hspa13, Cdkn1a, Txndc11, Ergic1, Ly6i, Fkbp2, Lag3, Clps, Plpp5, Pafah1b3, Zg16, Frmd4b, Ska3,
Arid3a, Cpeb3, Mtfr2, Ccr5, Lair1, Cpeb2, Prmt2ip, Try5, Frzb, Igkv10-96, Cxcl9, Xbp1, Gpr33, Ada, Slc68a1, Nr4a2, Gpr55, Aoah, Atp8b4, Igh-VX24, Sytl3, Treml6, Tox, Cxcl10, Wdr62,
Erv3, Igk-V28, Pdcd1, Kdelr3, Serpinb9, V165-D-J-C mu, Ccl3, 2610318N02Rik, Gpr31b, Ighv1-53, Kif2c, Cenpm, Ca5b, Rab39b, Slc60a1, Pex11a, Crtam, Serpinb9b, Endou, Creld2, Abcb1b, Tnc, Qpctl, Gbp2b, Pecr,
Nkg7, Cmklr1, Gbp7, Gbgt1, Ctsg, Ifit2, Gpnmb, Cd200r4, Tnfrsf9, C1qb, Ccl24, Ctla4, Morrbid, Msr1, Troap, Nts, Tfec, Rgs1, F10, Stfa2, Sgcb, Cdkl3, Bcat1, Calhm6, Angptl4,
Oosp2, Manea, Trem1, Pde7b, Gbp2, Fgl2, Usp44, Cd300e, Oas2, Dusp14, Rbm47, 2610524H06Rik, Serpine1, Igkv8-30, Tnfrsf4, Bhlha15, Prrg4, Il10, Nlrp1c-ps, Phf11d, Cd300a, Gbp4, Irgm2, Ptgs2, Srm,
Ca12, Tcrb-J, Reg1, Emp1, Derl3, Ighv14-2, Slc35b1, Pla2g7, Gtse1, Ighm, Cpt1a, Clec7a, Uck2, Prss34, Ms4a8a, Il18r1, Bst2, Clec4a1, Hmga1b, Ighv3-6, Clec4a3, Osbpl3, Xdh, Clec4a2, Slc41a1,
Gp2, Il1r2, Cd160, Rrbp1, Anxa2, Slamf9, Speer1m, Tmem184b, Gpm6a, Scimp, Smyd2, Ppt2, Oasl2, Ca13, Tbx21, Ddost, C3ar1, Fcgr4, Tlr8, Cdc45, Mcpt8, Sec24a, Adck1, Gorasp2, Irf7,
Itga5, Abca13, Mmp25, Pclaf, Rnf213, Faxc, Mpo, Stk39, Pnliprp2, Hdc, Trip13, Tmem171, Klra2

Down-regulated or lower (62):
- A530021J07Rik (Riken cDNA A530021J07 gene)
- Abi3bp (ABI family member 3 binding protein)
- Adam23 (a disintegrin and metallopeptidase domain 23)
- Adipoq (adiponectin, C1Q and collagen domain containing)
- Alas2 (aminolevulinic acid synthase 2, erythroid)
- Ank1 (ankyrin 1, erythroid)
- Bpgm (2,3-bisphosphoglycerate mutase)
- Btnl10 (butyrophilin-like 10)
- Ca3 (carbonic anhydrase 3)
- Ccr3 (C-C motif chemokine receptor 3)
- Cd209a (CD209a antigen)
- Cd209d (CD209d antigen)
- Cfd (complement factor D)
- Cr2 (complement receptor 2)
- Cyp2e1 (cytochrome P450, family 2, subfamily e, polypeptide 1)
- Dapl1 (death associated protein-like 1)
- Dsc2 (desmocollin 2)
- Dsc3 (desmocollin 3)
- Enpp2 (ectonucleotide pyrophosphatase/phosphodiesterase 2)
- Epb42 (erythrocyte membrane protein band 4.2)
- Fabp4 (fatty acid binding protein 4, adipocyte)
- Fcamr (Fc receptor, IgA, IgM, high affinity)
- Fcer2a (Fc receptor, IgE, low affinity II, alpha polypeptide)
- Fhdc1 (FH2 domain containing 1)
- Fn3k (fructosamine 3 kinase)
- Ccl21f (C-C motif chemokine ligand 21F)
- Gpd1 (glycerol-3-phosphate dehydrogenase 1 (soluble))
- Gypa (glycophorin A)
- Hemgn (hemogen)
- Igfbp5 (insulin-like growth factor binding protein 5)
- Il5ra (interleukin 5 receptor, alpha)
- Kel (Kell metallo-endopeptidase)
- Klra14-ps (killer cell lectin-like receptor subfamily A, member 14, pseudogene)
- Klra3 (killer cell lectin-like receptor, subfamily A, member 3)
- Klra4 (killer cell lectin-like receptor, subfamily A, member 4)
- Klri2 (killer cell lectin-like receptor family I member 2)
- Lrat (lecithin-retinol acyltransferase (phosphatidylcholine-retinol-O-acyltransferase))
- Mageb16-ps1 (MAGE family member B16, pseudogene 1)
- Mir144 (microRNA 144)
- Mir15a (microRNA 15a)
- Mir687 (microRNA 687)
- Mir7-1 (microRNA 7-1)
- Ncr1 (natural cytotoxicity triggering receptor 1)
- Nxpe2 (neurexophilin and PC-esterase domain family, member 2)
- Pkhd1l1 (polycystic kidney and hepatic disease 1-like 1)
- Retn (resistin)
- Rgs13 (regulator of G-protein signaling 13)
- Rhd (Rh blood group, D antigen)
- Slc25a37 (solute carrier family 25, member 37)
- Slc4a1 (solute carrier family 4 (anion exchanger), member 1)
- Snca (synuclein, alpha)
- Spta1 (spectrin alpha, erythrocytic 1)
- Sptb (spectrin beta, erythrocytic)
- Trgv4 (T cell receptor gamma, variable 4)
- Tfdp2 (transcription factor Dp 2)
- Trat1 (T cell receptor associated transmembrane adaptor 1)
- Trim10 (tripartite motif-containing 10)
- Tspan8 (tetraspanin 8)
- Tspo2 (translocator protein 2)
- Tstd2 (thiosulfate sulfurtransferase (rhodanese)-like domain containing 2)
- Xkrx (XK related, X-linked)
- Ypel4 (yippee like 4)

Gene set: lymphocytic choriomeningitis virus_mouse_spleen_GDS4556_microbe:103
Study: GDS4556
